Set: BRD-A06276885_N-Benzylnaltrindole hydrochloride_PC3_6.0_h_10.0_um
Species: Homo sapiens
Database: Harmonizome dataset LINCS L1000 CMAP Signatures of Differentially Expressed Genes for Small Molecules
Set type: small molecule perturbation
Association: gene-small molecule associations by differential expression of gene following small molecule perturbation
Measurement: gene expression by L1000 assay

Increased expression (31):
SEMA3C TNFRSF17 HMOX1 MAN1A1 DENND1B NPTX2 KCNK1 DDIT4 MAOB IGLV2-23 IGHM ALOX5 POU2AF1 PPP1R3C ZNF395 SEL1L3 RNASE1 IGHD IGL CPA3 TPSB2 PRUNE2 TACSTD2 IGKV4-1 TPSAB1
1060P11.3 NT5DC2 HERPUD1 HSPA1A TXNIP JCHAIN

Decreased expression (8):
AGT ASPN CCL20 CCN2 CXCL8 HBB RPS5 UGT2B28
